# Ralimetinib dimesylate_SNU-1

Organism: Homo sapiens
Source: Harmonizome dataset Tahoe Therapeutics Tahoe 100M Perturbation Atlas
Set type: drug perturbation
Association: gene-drug perturbation associations by differential expression of gene following drug perturbation
Measurement: gene expression by RNA-seq

Ralimetinib dimesylate perturbation in SNU-1 cell line (Tahoe Therapeutics)

Increased expression (100):
PDE4B, RBMS3, CREB5, B3GALT1, DIAPH3, EML4, HDAC9, LPP, PYGB, GLI3, PDGFC, SAMD4A, EFNA5, ZNF608, LONRF2, BACH2, SSBP2, RAB27B, EXT1, PLCE1, XKR6, PDE10A, ANKRD36B, SPATS2L, DAPK3,
ENOX1, PRELID2, HEG1, AGAP1, ANKRD36, GSE1, SPTBN1, PPM1L, DNMT3B, CD47, ARID5B, RPS6KA3, ITSN1, MKI67, SPTAN1, LOXL3, SYNE2, TANC2, ITGA6, FNIP1, TSC22D1, SMARCA2, HIVEP2, TOP2A, SFPQ,
TJP1, INPP4B, ANKRD36C, PRG2, ZNF438, EIF5, MICAL2, NAV2, IBTK, SEPTIN9, CEP250, GLS2, MCU, RYK, MAST2, SMC4, GBE1, EBNA1BP2, C2orf92, RBM26, ANXA3, RPL21, ZNF462, DST, EPC2,
CSF2RA, PDS5B, CENPF, FMN1, ASPH, HSP90AA1, ZMIZ1, TMEM14B, PSAT1, CHD9, DOCK5, CUX1, MAPK14, TARBP1, GALNT10, UTRN, ARGLU1, MMS22L, PNN, CCNY, MSH2, TPM4, PITPNC1, SPRED1, CSF1

Decreased expression (100):
GAPDH, HSPA5, PTMA, SCD, TMSB4X, ACTG1, ERO1A, LOC112694756, HSP90B1, PKM, TPT1, S100A6, AHNAK, PABPC1, RPS6, LDHA, CPED1, EIF1, PGK1, EIF4A2, GOLGA4, RPL35A, NAMPT, RBM39, EEF2,
RPS19, ADAM10, RHOA, QKI, SLC38A2, RPL34, RBPJ, KDM3A, SQSTM1, HDLBP, B2M, RPL11, RPLP0, STAT1, RPS23, UBC, GARS1, FBXO11, MINDY2, GNAS, DSCAM, ZFAND3, PFN1, RPS8, HSPD1,
RPL12, S100A10, RPLP1, VCL, EZR, RPL32, HSPA9, ROCK1, ARL4C, RPL19, CANX, RPS21, ZBTB20, RPS13, ELOVL5, RAB7A, PRDX2, ZNF292, RLF, POTEF, CALR, DDX17, CD55, RRBP1, ZNF217,
EIF4A1, DLG1, SERPINB1, RSL1D1, P4HB, NFAT5, CCNI, SMNDC1, YWHAE, KHDRBS1, ARID4B, RPS27A, GCNT1, HLA-B, NAP1L1, RPS24, TAF1D, UBR5, FUS, TXNRD1, PARP14, TAX1BP1, CDC73, RPL8, HNRNPA2B1
